Silenced gene: NKX1-2
Species: Homo sapiens
Database: CM4AI KOLF21J CRISPRi Gene Perturbation Atlas, Harmonizome

Up-regulated genes (233):
CEP19 ZNF24 INSC CIMIP4 MR1 OR2F1 RORC ZEB2 FNIP1 CRYGA CPSF4L TMEM86B ATOH1 LCMT1 PRH2 POLR2E PFKFB1 SLC5A1 IL1R1 ASB17 FOXR1 PRSS55 APLF TMEM255A EDN2
TRADD ARHGAP24 NANOS2 GJB3 ERLIN2 DSG1 NFKB2 HAO2 SIGLEC15 PDE1B TXNL4A HGFAC TMC2 TPSG1 BCAS1 PABPC1L2A CD52 SLCO1C1 SIX2 DCTN3 BLNK LY6K EQTN COL17A1 CHRM4
CORO6 TAF9B IL27RA NME3 LRG1 ITGA8 LRTM2 MEAK7 PLCD4 C20orf96 RHOD DRD2 HDC MCHR1 GREP1 COPS8 ATP5PF GPR22 TRANK1 OR52N4 NACA2 TNFRSF9 BLTP1 NSG2 NR5A1
SLC35B3 DNAH10 IL19 YWHAE LRRC36 GCNT3 CTXND1 CFAP276 SIRT2 SEC61B SMNDC1 CIBAR2 MC1R KCNB1 CST11 TPRX1 CHRDL2 VCX3A HIGD2B PTGER2 MAS1 ITGAL LGALS14 TNFRSF18 TEX48
ITIH6 PTPN20 ASIC3 OTOF ZNF653 OXER1 SOD1 CYTH4 HCRT TMEM176B TYK2 MRFAP1L2 C11orf42 HHEX CD19 CCDC187 DLX3 CRYAA TCN1 CPHXL2 TRIM7 CNTN5 RGS8 LYVE1 OPRM1
THEMIS STRADA MXRA7 SFRP1 RRH FGD2 TECPR1 AMBP HDHD5 TMEM223 COX8C INSRR ZNF132 ORAI2 LY6L TCF7L2 ABCC3 TRAF3IP3 KCTD10 HEPHL1 KLB LILRB3 CCDC89 PECAM1 PCDHB11
KLK15 CXCL13 FBXO39 ALOXE3 SLC4A9 TMEM156 RPL27 TMEM190 BBS5 LOXL4 KCNG2 PDPK1 KITLG CLCNKA BMP3 CLEC18B SERPINA5 LRIT3 VWC2 MADD PTPN22 C1orf87 WNT2 GIPC3 TMEM132C
OR9H1 SMIM38 UBQLNL ZNF805 NTSR1 STARD6 DOK2 HAUS6 GALP CYP1A1 MYO16 KLHDC1 SMYD4 MAPK11 SEPTIN7 GRIN2C NKX3-1 FITM1 FKBP1B LILRA6 CDKN2B FADS6 GNLY CDCP2 SCGN
C5orf24 FAM153A COX6A2 AGBL4 CPNE6 GPAT2 TMEM53 REELD1 GYPE BAX SLC2A10 NRIP2 TTC21A LAMP3 SDS ACP4 PDC TNFRSF13B AMTN GATA3 PLPP4 TEX101 IGSF23 OR2AT4 POU6F1
PTPRQ GALNTL5 ARHGDIB GOLGA8R ATP2B3 WNT11 CAPN6 SEC61G
